Organism: Homo sapiens
Source: Enrichr library LINCS L1000 Chem Pert
Set type: genes differentially expressed after treatment with a drug or compound
Resource: https://clue.io/

Up-regulated or higher (34):
XIST, IFI27, TFF3, BEX1, YME1L1, DKK1, GSTA1, SQLE, LGALS4, HMOX1, TXNRD1, DDIT4, TXNIP, ENPP2, PLIN2, PLCB4, AOC1, TIMM17B, AKR1C3, MS4A1, CES1, SERPINB2, POSTN, RGS16, NQO1,
PIR, S100P, AKT3, CEBPD, AKR1C1, UPK1B, AKR1C2, S100A11, MVP

Down-regulated or lower (24):
IRS2, WT1, EIF1AY, CCL18, REG1A, KLK10, CLEC11A, TNC, CHI3L1, DOCK4, NFIB, VSNL1, RNF167, DDX3Y, PDZK1IP1, FGF13, SMAD1, SNX10, RPS4Y1, SPON1, ISOC1, NETO2, SYBU, ADGRG2

Gene list: LJP008 MCF7 24H-CTB-10
